Gene list: CPC018 ASC 24H-menadione-10.0
Species: Homo sapiens
Database: Enrichr library LINCS L1000 Chem Pert
Set type: genes differentially expressed after treatment with a drug or compound
Resource: https://clue.io/

Up-regulated or higher (56):
ANKRD12, APEH, APOE, ARID4B, ATG3, ATXN2L, BNC2, CA14, CAPG, CASKIN2, CD81, CLEC16A, CLN3, CLTB, CNDP2, CTRB2, DBH, DDX18, DERA, EIF2B3, EIF3K, ENDOU, EP300, GYS1, HNRNPH3,
HTR3A, IL16, IQCH, IREB2, ITGA2B, KCNN4, MPZL1, NR4A2, NUBP2, PLPBP, POLR1HASP, PPP2R5D, PRSS23, SLC11A2, SLC19A4P, SMC1A, STK38, TAF4, TJP1, TLE6, UGDH, WFDC8, ZNF839, ZNF84, ZNF93,
ZNHIT1, ZNRF4, ZP2, ZPBP, ZRSR2, ZSCAN12

Down-regulated or lower (59):
BIRC2 ZXDB NTRK2 ATRX CCL5 ZXDC KIF22 CALM3 ABHD2 EEF1D ENPP1 ARTN CCDC25 DENR FTSJ1 TMEM230 ACOX1 DUSP7 AHCYL2 BRD4 C6orf62 AOX1 ARHGAP11A GNAI3 TSC22D3
PAX8 APOOL ZSWIM1 ADRB3 PPP2R3C GHR CDC14B GRN DNAJC22 DECR2 RACK1 COPS8 EHMT1 HRH3 DPT CALCRL COLGALT2 GADD45B HLA-DRA ZSCAN2 EIF3M ZSCAN5A ARMH3 SLC25A16 ERAL1
APMAP GTF2H3 NPBWR2 NRIP1 TIMM17B ZWILCH APC2 AVEN SEC63
